Organism: Homo sapiens
Source: Enrichr library LINCS L1000 Chem Pert
Set type: genes differentially expressed after treatment with a drug or compound
Resource: https://clue.io/

Up-regulated or higher (135):
- CCR9 (C-C motif chemokine receptor 9)
- HSD17B11 (hydroxysteroid 17-beta dehydrogenase 11)
- NPR2 (natriuretic peptide receptor 2)
- AKR1B1 (aldo-keto reductase family 1 member B)
- MNAT1 (MNAT1 component of CDK activating kinase)
- GRID2 (glutamate ionotropic receptor delta type subunit 2)
- AQP1 (aquaporin 1 (Colton blood group))
- HSF1 (heat shock transcription factor 1)
- GULP1 (GULP PTB domain containing engulfment adaptor 1)
- ATP2B3 (ATPase plasma membrane Ca2+ transporting 3)
- HYMAI (hydatidiform mole associated and imprinted)
- FERRY3 (FERRY endosomal RAB5 effector complex subunit 3)
- ACTG1 (actin gamma 1)
- GYS1 (glycogen synthase 1)
- CACNG5 (calcium voltage-gated channel auxiliary subunit gamma 5)
- APPBP2 (amyloid beta precursor protein binding protein 2)
- PCDH7 (protocadherin 7)
- HEMK1 (HemK methyltransferase 1, mitochondrial release factors N(5)-glutamine)
- ARSD (arylsulfatase D)
- LIMS1 (LIM zinc finger domain containing 1)
- FBXL12 (F-box and leucine rich repeat protein 12)
- EPAS1 (endothelial PAS domain protein 1)
- EIF1AX (eukaryotic translation initiation factor 1A X-linked)
- VWA7 (von Willebrand factor A domain containing 7)
- DGCR11 (DiGeorge syndrome critical region gene 11)
- BPESC1 (blepharophimosis, epicanthus inversus and ptosis candidate 1)
- BMP3 (bone morphogenetic protein 3)
- C11orf71 (chromosome 11 open reading frame 71)
- TMCO1 (transmembrane and coiled-coil domains 1)
- GABRB3 (gamma-aminobutyric acid type A receptor subunit beta3)
- AP2S1 (adaptor related protein complex 2 subunit sigma 1)
- ELAC2 (elaC ribonuclease Z 2)
- REEP5 (receptor accessory protein 5)
- TM4SF1 (transmembrane 4 L six family member 1)
- EPOR (erythropoietin receptor)
- ATP2A3 (ATPase sarcoplasmic/endoplasmic reticulum Ca2+ transporting 3)
- UTP14A (UTP14A small subunit processome component)
- CD24 (CD24 molecule)
- PYGO1 (pygopus family PHD finger 1)
- HDGFL3 (HDGF like 3)
- JPT2 (Jupiter microtubule associated homolog 2)
- IL22RA1 (interleukin 22 receptor subunit alpha 1)
- ATP1A1 (ATPase Na+/K+ transporting subunit alpha 1)
- ARHGAP35 (Rho GTPase activating protein 35)
- FRY (FRY microtubule binding protein)
- KIF5C (kinesin family member 5C)
- GK2 (glycerol kinase 2)
- PWP1 (PWP1 homolog, endonuclein)
- KLK13 (kallikrein related peptidase 13)
- MTMR1 (myotubularin related protein 1)
- CDK11A (cyclin dependent kinase 11A)
- CTF1 (cardiotrophin 1)
- ANGPTL2 (angiopoietin like 2)
- ANXA2P2 (annexin A2 pseudogene 2)
- AMDHD2 (amidohydrolase domain containing 2)
- ITGBL1 (integrin subunit beta like 1)
- HAVCR1 (hepatitis A virus cellular receptor 1)
- DLEC1 (DLEC1 cilia and flagella associated protein)
- CLDN7 (claudin 7)
- PREPL (prolyl endopeptidase like)
- GRIK1 (glutamate ionotropic receptor kainate type subunit 1)
- NPM1 (nucleophosmin 1)
- NABP1 (nucleic acid binding protein 1)
- ENTREP3 (endosomal transmembrane epsin interactor 3)
- ANP32A (acidic nuclear phosphoprotein 32 family member A)
- ESR1 (estrogen receptor 1)
- PRCP (prolylcarboxypeptidase)
- BCLAF1 (BCL2 associated transcription factor 1)
- RNF167 (ring finger protein 167)
- NRTN (neurturin)
- CSTF2T (cleavage stimulation factor subunit 2 tau variant)
- CEP85 (centrosomal protein 85)
- NRF1 (nuclear respiratory factor 1)
- LAP3 (leucine aminopeptidase 3)
- CDH3 (cadherin 3)
- EN1 (engrailed homeobox 1)
- ALDH3A2 (aldehyde dehydrogenase 3 family member A2)
- ZNF148 (zinc finger protein 148)
- PHKB (phosphorylase kinase regulatory subunit beta)
- ATP2B1 (ATPase plasma membrane Ca2+ transporting 1)
- APOE (apolipoprotein E)
- EI24 (EI24 autophagy associated transmembrane protein)
- CDKN1C (cyclin dependent kinase inhibitor 1C)
- LSM14A (LSM14A mRNA processing body assembly factor)
- GPR107 (G protein-coupled receptor 107)
- TAF4 (TATA-box binding protein associated factor 4)
- CACNG4 (calcium voltage-gated channel auxiliary subunit gamma 4)
- CYSLTR2 (cysteinyl leukotriene receptor 2)
- ATP2C1 (ATPase secretory pathway Ca2+ transporting 1)
- SLC27A3 (solute carrier family 27 member 3)
- TCERG1 (transcription elongation regulator 1)
- ATP11A (ATPase phospholipid transporting 11A)
- ZNF83 (zinc finger protein 83)
- DPYSL3 (dihydropyrimidinase like 3)
- MVB12B (multivesicular body subunit 12B)
- CCL25 (C-C motif chemokine ligand 25)
- CARMIL1 (capping protein regulator and myosin 1 linker 1)
- SMNDC1 (survival motor neuron domain containing 1)
- EHD2 (EH domain containing 2)
- RHOV (ras homolog family member V)
- DEGS1 (delta 4-desaturase, sphingolipid 1)
- CA4 (carbonic anhydrase 4)
- ASRGL1 (asparaginase and isoaspartyl peptidase 1)
- UBQLN2 (ubiquilin 2)
- UBE2C (ubiquitin conjugating enzyme E2 C)
- CHD8 (chromodomain helicase DNA binding protein 8)
- GZMA (granzyme A)
- CCDC59 (coiled-coil domain containing 59)
- MTERF3 (mitochondrial transcription termination factor 3)
- TCF12 (transcription factor 12)
- CDK13 (cyclin dependent kinase 13)
- EDEM3 (ER degradation enhancing alpha-mannosidase like protein 3)
- CD6 (CD6 molecule)
- ARHGAP33 (Rho GTPase activating protein 33)
- HNF4G (hepatocyte nuclear factor 4 gamma)
- AURKA (aurora kinase A)
- DTNA (dystrobrevin alpha)
- C2CD5 (C2 calcium dependent domain containing 5)
- REG1CP (regenerating family member 1 gamma, pseudogene)
- DNAAF2 (dynein axonemal assembly factor 2)
- EZH2 (enhancer of zeste 2 polycomb repressive complex 2 subunit)
- ADH5 (alcohol dehydrogenase 5 (class III), chi polypeptide)
- COIL (coilin)
- SPEN (spen family transcriptional repressor)
- HCFC2 (host cell factor C2)
- BAP1 (BRCA1 associated deubiquitinase 1)
- CENPS (centromere protein S)
- APOO (apolipoprotein O)
- MYOZ2 (myozenin 2)
- HOMER2 (homer scaffold protein 2)
- HDAC6 (histone deacetylase 6)
- H4C4 (H4 clustered histone 4)
- DHRS12 (dehydrogenase/reductase 12)
- COPZ2 (coat protein complex I subunit zeta 2)
- GJB3 (gap junction protein beta 3)

Down-regulated or lower (50):
- APAF1 (apoptotic peptidase activating factor 1)
- CEP97 (centrosomal protein 97)
- DBR1 (debranching RNA lariats 1)
- TMEM258 (transmembrane protein 258)
- NGRN (neugrin, neurite outgrowth associated)
- EML3 (EMAP like 3)
- RECK (reversion inducing cysteine rich protein with kazal motifs)
- DIAPH1 (diaphanous related formin 1)
- IDS (iduronate 2-sulfatase)
- CHEK2 (checkpoint kinase 2)
- EBP (EBP cholestenol delta-isomerase)
- MAPKAPK2 (MAPK activated protein kinase 2)
- PUF60 (poly(U) binding splicing factor 60)
- STAT5B (signal transducer and activator of transcription 5B)
- SUGCT (succinyl-CoA:glutarate-CoA transferase)
- MISP (mitotic spindle positioning)
- FOXI1 (forkhead box I1)
- EGFR (epidermal growth factor receptor)
- BCLAF1 (BCL2 associated transcription factor 1)
- ELK4 (ETS transcription factor ELK4)
- ACAD8 (acyl-CoA dehydrogenase family member 8)
- HSPH1 (heat shock protein family H (Hsp110) member 1)
- IL17RC (interleukin 17 receptor C)
- COPB2 (coat protein complex I subunit beta 2)
- CACNA1I (calcium voltage-gated channel subunit alpha1 I)
- MELK (maternal embryonic leucine zipper kinase)
- HFE (homeostatic iron regulator)
- CASKIN2 (CASK interacting protein 2)
- IGF2R (insulin like growth factor 2 receptor)
- AICDA (activation induced cytidine deaminase)
- CCL5 (C-C motif chemokine ligand 5)
- ASGR2 (asialoglycoprotein receptor 2)
- GZMK (granzyme K)
- BCKDHB (branched chain keto acid dehydrogenase E1 subunit beta)
- ACOT7 (acyl-CoA thioesterase 7)
- LHCGR (luteinizing hormone/choriogonadotropin receptor)
- BRCA2 (BRCA2 DNA repair associated)
- AAMDC (adipogenesis associated Mth938 domain containing)
- EID1 (EP300 interacting inhibitor of differentiation 1)
- ATP2A3 (ATPase sarcoplasmic/endoplasmic reticulum Ca2+ transporting 3)
- DSP (desmoplakin)
- CNOT4 (CCR4-NOT transcription complex subunit 4)
- ACSL5 (acyl-CoA synthetase long chain family member 5)
- CD320 (CD320 molecule)
- CD84 (CD84 molecule)
- CENPC (centromere protein C)
- GPR135 (G protein-coupled receptor 135)
- OXCT1 (3-oxoacid CoA-transferase 1)
- LINC01565 (long independently transcribed non-coding RNA 1565)
- ELMO1 (engulfment and cell motility 1)

Gene list: CPC020 A375 6H-5-azacytidine-10.0
